# BRD-K44100512_KIN001-043_HME1_3_h_1.11_um

Organism: Homo sapiens
Source: Harmonizome dataset LINCS L1000 CMAP Signatures of Differentially Expressed Genes for Small Molecules
Set type: small molecule perturbation
Association: gene-small molecule associations by differential expression of gene following small molecule perturbation
Measurement: gene expression by L1000 assay

Increased expression (35):
- 1060P11.3
- ANK3 (ankyrin 3)
- ATF3 (activating transcription factor 3)
- BHLHE40 (basic helix-loop-helix family member e40)
- CBS (cystathionine beta-synthase)
- CD24 (CD24 molecule)
- CDH1 (cadherin 1)
- COQ8A (coenzyme Q8A)
- CXCR4 (C-X-C motif chemokine receptor 4)
- EGR1 (early growth response 1)
- EMX2 (empty spiracles homeobox 2)
- EPCAM (epithelial cell adhesion molecule)
- F5 (coagulation factor V)
- FUCA1 (alpha-L-fucosidase 1)
- G0S2 (G0/G1 switch 2)
- GDF15 (growth differentiation factor 15)
- HCAR3 (hydroxycarboxylic acid receptor 3)
- HERC5 (HECT and RLD domain containing E3 ubiquitin protein ligase 5)
- IL1B (interleukin 1 beta)
- LRRFIP1 (LRR binding FLII interacting protein 1)
- MECOM (MDS1 and EVI1 complex locus)
- MMP7 (matrix metallopeptidase 7)
- NME5 (NME/NM23 family member 5)
- PDXK (pyridoxal kinase)
- PLAUR (plasminogen activator, urokinase receptor)
- PMAIP1 (phorbol-12-myristate-13-acetate-induced protein 1)
- PTGS2 (prostaglandin-endoperoxide synthase 2)
- SLC1A4 (solute carrier family 1 member 4)
- SLC2A10 (solute carrier family 2 member 10)
- TNFRSF11B (TNF receptor superfamily member 11b)
- TSPAN13 (tetraspanin 13)
- TSPAN8 (tetraspanin 8)
- WIF1 (Wnt inhibitory factor 1)
- XBP1 (X-box binding protein 1)
- ZMAT3 (zinc finger matrin-type 3)

Decreased expression (74):
PEG10, UGDH, KRT6A, SOX11, HSPA1A, SWAP70, FGFBP1, NID1, TP63, BEX1, SCGB2A2, TUBB3, PDGFA, PBX3, KRT6B, AKR1C2, HILPDA, S100A10, MATN2, TM4SF1, SLC75A1, CFD, KRT5, S100A7, KLHL9,
DKK3, GAS1, KYNU, PPL, TACC2, AKR1C1, LGR4, WWTR1, ADM, TUBB2A, CALML5, TLE1, DUSP1, TRIM29, MAP7, SRPX, DPYSL3, EPB41L3, RNH1, HMOX1, SPRR1A, DSC2, GJA1, TUBA1A, KRT14,
SPOCK1, KPNA2, S100A9, SPRR1B, GATA3, CX3CR1, ZFP36L2, CBR3, HEY1, RRAS2, S100A8, CHIC2, BASP1, KDM3A, NFIB, GPRC5A, TCF4, HOXA5, DST, BAG3, SFN, CCNF, EFEMP1, H2AX
